CPC018 A549 6H-vorinostat-10.0
Homo sapiens, Enrichr library LINCS L1000 Chem Pert

Set type: genes differentially expressed after treatment with a drug or compound
Resource: https://clue.io/

Up-regulated or higher (113):
- MAP3K11 (mitogen-activated protein kinase kinase kinase 11)
- FLII (FLII actin remodeling protein)
- PKLR (pyruvate kinase L/R)
- CCDC59 (coiled-coil domain containing 59)
- ITPR2 (inositol 1,4,5-trisphosphate receptor type 2)
- DGCR8 (DGCR8 microprocessor complex subunit)
- ACTL7A (actin like 7A)
- WASHC3 (WASH complex subunit 3)
- ANK2 (ankyrin 2)
- NFIB (nuclear factor I B)
- ATP6V0A1 (ATPase H+ transporting V0 subunit a1)
- MACROH2A1 (macroH2A.1 histone)
- ELP4 (elongator acetyltransferase complex subunit 4)
- ARHGAP28 (Rho GTPase activating protein 28)
- ZSCAN32 (zinc finger and SCAN domain containing 32)
- AGRN (agrin)
- ELK1 (ETS transcription factor ELK1)
- FRS2 (fibroblast growth factor receptor substrate 2)
- BAX (BCL2 associated X, apoptosis regulator)
- DECR2 (2,4-dienoyl-CoA reductase 2)
- NOTCH1 (notch receptor 1)
- COPS7B (COP9 signalosome subunit 7B)
- ANKRA2 (ankyrin repeat family A member 2)
- CD38 (CD38 molecule)
- AHCYL2 (adenosylhomocysteinase like 2)
- CNKSR1 (connector enhancer of kinase suppressor of Ras 1)
- C2CD2L (C2CD2 like)
- LIMCH1 (LIM and calponin homology domains 1)
- OR1D2 (olfactory receptor family 1 subfamily D member 2)
- REX1BD (required for excision 1-B domain containing)
- MELK (maternal embryonic leucine zipper kinase)
- GTF2H3 (general transcription factor IIH subunit 3)
- CRISP1 (cysteine rich secretory protein 1)
- ATP6V0A2 (ATPase H+ transporting V0 subunit a2)
- APBA1 (amyloid beta precursor protein binding family A member 1)
- ALOX5AP (arachidonate 5-lipoxygenase activating protein)
- RPA1 (replication protein A1)
- ALOX15 (arachidonate 15-lipoxygenase)
- FSTL3 (follistatin like 3)
- EPOR (erythropoietin receptor)
- C10orf95 (chromosome 10 open reading frame 95)
- CCNA1 (cyclin A1)
- PTPRC (protein tyrosine phosphatase receptor type C)
- PPP1R14B (protein phosphatase 1 regulatory inhibitor subunit 14B)
- LOC220594
- NRF1 (nuclear respiratory factor 1)
- FBXO24 (F-box protein 24)
- APBB2 (amyloid beta precursor protein binding family B member 2)
- VCAM1 (vascular cell adhesion molecule 1)
- ARIH1 (ariadne RBR E3 ubiquitin protein ligase 1)
- TCP11L1 (t-complex 11 like 1)
- CCNF (cyclin F)
- CCKBR (cholecystokinin B receptor)
- WSB2 (WD repeat and SOCS box containing 2)
- ABCA4 (ATP binding cassette subfamily A member 4)
- CCDC144A (coiled-coil domain containing 144A)
- GADD45A (growth arrest and DNA damage inducible alpha)
- P4HTM (prolyl 4-hydroxylase, transmembrane)
- CLASP2 (cytoplasmic linker associated protein 2)
- IGHM (immunoglobulin heavy constant mu)
- CPN2 (carboxypeptidase N subunit 2)
- CRH (corticotropin releasing hormone)
- MLLT11 (MLLT11 transcription factor 7 cofactor)
- CLEC4A (C-type lectin domain family 4 member A)
- WNT7A (Wnt family member 7A)
- CCNA2 (cyclin A2)
- MXI1 (MAX interactor 1, dimerization protein)
- GHR (growth hormone receptor)
- RASA1 (RAS p21 protein activator 1)
- DST (dystonin)
- ACOX3 (acyl-CoA oxidase 3, pristanoyl)
- H2AX (H2A.X variant histone)
- CDS2 (CDP-diacylglycerol synthase 2)
- CYP2E1 (cytochrome P450 family 2 subfamily E member 1)
- MCOLN1 (mucolipin TRP cation channel 1)
- GOLGA1 (golgin A1)
- HCG4B (HLA complex group 4B)
- ANGEL2 (angel homolog 2)
- WIPI1 (WD repeat domain, phosphoinositide interacting 1)
- CALCRL (calcitonin receptor like receptor)
- PRKCQ (protein kinase C theta)
- GNAQ (G protein subunit alpha q)
- PAGR1 (PAXIP1 associated glutamate rich protein 1)
- COL1A1 (collagen type I alpha 1 chain)
- FBXL12 (F-box and leucine rich repeat protein 12)
- ARHGAP35 (Rho GTPase activating protein 35)
- CA12 (carbonic anhydrase 12)
- COL18A1 (collagen type XVIII alpha 1 chain)
- AOX1 (aldehyde oxidase 1)
- ZNF586 (zinc finger protein 586)
- C1orf35 (chromosome 1 open reading frame 35)
- ARL4C (ARF like GTPase 4C)
- EIF2D (eukaryotic translation initiation factor 2D)
- BNIP3 (BCL2 interacting protein 3)
- ADD3 (adducin 3)
- GNAI3 (G protein subunit alpha i3)
- TEDC2 (tubulin epsilon and delta complex 2)
- ALAS1 (5'-aminolevulinate synthase 1)
- CA5BP1 (carbonic anhydrase 5B pseudogene 1)
- RREB1 (ras responsive element binding protein 1)
- RETREG2 (reticulophagy regulator family member 2)
- KCNK10 (potassium two pore domain channel subfamily K member 10)
- DHRS12 (dehydrogenase/reductase 12)
- KATNA1 (katanin catalytic subunit A1)
- CCNJL (cyclin J like)
- BHMT2 (betaine--homocysteine S-methyltransferase 2)
- CNOT8 (CCR4-NOT transcription complex subunit 8)
- XK (X-linked Kx blood group antigen, Kell and VPS13A binding protein)
- PROM1 (prominin 1)
- ZNF862 (zinc finger protein 862)
- NPY (neuropeptide Y)
- CDKN2A (cyclin dependent kinase inhibitor 2A)
- MAP3K4 (mitogen-activated protein kinase kinase kinase 4)

Down-regulated or lower (103):
- FBXO11 (F-box protein 11)
- ALX3 (ALX homeobox 3)
- GNPDA1 (glucosamine-6-phosphate deaminase 1)
- CLDN7 (claudin 7)
- HFE (homeostatic iron regulator)
- ASGR1 (asialoglycoprotein receptor 1)
- APOBEC3G (apolipoprotein B mRNA editing enzyme catalytic subunit 3G)
- DMAC2L (distal membrane arm assembly component 2 like)
- KRT8P12 (keratin 8 pseudogene 12)
- DIP2C (DIP2 acetate--CoA ligase C (putative))
- PNMA2 (PNMA family member 2)
- EIF1AX (eukaryotic translation initiation factor 1A X-linked)
- ADM (adrenomedullin)
- DOCK5 (dedicator of cytokinesis 5)
- LINC01565 (long independently transcribed non-coding RNA 1565)
- HLA-DMA (major histocompatibility complex, class II, DM alpha)
- HBB (hemoglobin subunit beta)
- RAC2 (Rac family small GTPase 2)
- RECK (reversion inducing cysteine rich protein with kazal motifs)
- FDFT1 (farnesyl-diphosphate farnesyltransferase 1)
- AURKA (aurora kinase A)
- PRKAR1B (protein kinase cAMP-dependent type I regulatory subunit beta)
- RPAP1 (RNA polymerase II associated protein 1)
- NALF2 (NALCN channel auxiliary factor 2)
- BMP4 (bone morphogenetic protein 4)
- TMEM258 (transmembrane protein 258)
- MVB12B (multivesicular body subunit 12B)
- LRRC14 (leucine rich repeat containing 14)
- ERAP1 (endoplasmic reticulum aminopeptidase 1)
- DSP (desmoplakin)
- AASDHPPT (aminoadipate-semialdehyde dehydrogenase-phosphopantetheinyl transferase)
- BRF2 (BRF2 general transcription factor IIIB subunit)
- ADSL (adenylosuccinate lyase)
- NUS1P3 (NUS1 pseudogene 3)
- HLA-DRA (major histocompatibility complex, class II, DR alpha)
- GABRR2 (gamma-aminobutyric acid type A receptor subunit rho2)
- GGCX (gamma-glutamyl carboxylase)
- AGER (advanced glycosylation end-product specific receptor)
- FTSJ1 (FtsJ RNA 2'-O-methyltransferase 1)
- USP14 (ubiquitin specific peptidase 14)
- ACTR2 (actin related protein 2)
- ARHGAP33 (Rho GTPase activating protein 33)
- DDX3X (DEAD-box helicase 3 X-linked)
- NOSIP (nitric oxide synthase interacting protein)
- DNAJB5 (DnaJ heat shock protein family (Hsp40) member B5)
- MTCL1 (microtubule crosslinking factor 1)
- FHL2 (four and a half LIM domains 2)
- PCM1 (pericentriolar material 1)
- ATP9A (ATPase phospholipid transporting 9A)
- PUS7L (pseudouridine synthase 7 like)
- GAPDH (glyceraldehyde-3-phosphate dehydrogenase)
- LOC100170939
- KDM4A (lysine demethylase 4A)
- MPP3 (MAGUK p55 scaffold protein 3)
- EDA (ectodysplasin A)
- BPHL (biphenyl hydrolase like)
- CRHR2 (corticotropin releasing hormone receptor 2)
- BAHCC1 (BAH domain and coiled-coil containing 1)
- KCND3 (potassium voltage-gated channel subfamily D member 3)
- AKTIP (AKT interacting protein)
- METTL4 (methyltransferase 4, N6-adenosine)
- BBIP1 (BBSome interacting protein 1)
- TUBB6 (tubulin beta 6 class V)
- ERGIC3 (ERGIC and golgi 3)
- ACSBG1 (acyl-CoA synthetase bubblegum family member 1)
- CTNS (cystinosin, lysosomal cystine transporter)
- CLEC7A (C-type lectin domain containing 7A)
- DCAF6 (DDB1 and CUL4 associated factor 6)
- RBM34 (RNA binding motif protein 34)
- NOC2L (NOC2 like nucleolar associated transcriptional repressor)
- ARHGAP25 (Rho GTPase activating protein 25)
- TMCO1 (transmembrane and coiled-coil domains 1)
- FAM149B1 (family with sequence similarity 149 member B1)
- ARID5B (AT-rich interaction domain 5B)
- RLBP1 (retinaldehyde binding protein 1)
- RFX5 (regulatory factor X5)
- ITFG2 (integrin alpha FG-GAP repeat containing 2)
- SGF29 (SAGA complex associated factor 29)
- JMJD6 (jumonji domain containing 6, arginine demethylase and lysine hydroxylase)
- ARHGEF7 (Rho guanine nucleotide exchange factor 7)
- CD207 (CD207 molecule)
- EIF5A (eukaryotic translation initiation factor 5A)
- ARAP2 (ArfGAP with RhoGAP domain, ankyrin repeat and PH domain 2)
- AIMP2 (aminoacyl tRNA synthetase complex interacting multifunctional protein 2)
- CDK5RAP3 (CDK5 regulatory subunit associated protein 3)
- B3GALT1 (beta-1,3-galactosyltransferase 1)
- METRN (meteorin, glial cell differentiation regulator)
- XBP1 (X-box binding protein 1)
- CISD1 (CDGSH iron sulfur domain 1)
- ATP6V1C1 (ATPase H+ transporting V1 subunit C1)
- EPB41L1 (erythrocyte membrane protein band 4.1 like 1)
- SH3BP5 (SH3 domain binding protein 5)
- GPAA1 (glycosylphosphatidylinositol anchor attachment 1)
- ARHGEF17 (Rho guanine nucleotide exchange factor 17)
- TSPAN4 (tetraspanin 4)
- ATRAID (all-trans retinoic acid induced differentiation factor)
- BLK (BLK proto-oncogene, Src family tyrosine kinase)
- DGCR6L (DiGeorge syndrome critical region gene 6 like)
- LPGAT1 (lysophosphatidylglycerol acyltransferase 1)
- MAPKAPK2 (MAPK activated protein kinase 2)
- AK2 (adenylate kinase 2)
- KBTBD2 (kelch repeat and BTB domain containing 2)
- CHD3 (chromodomain helicase DNA binding protein 3)
